# Cell-essential genes in CAS-1

Organism: Homo sapiens
Source: BioGRID ORCS
Library: Avana (CRISPRn, knockout, Cas9)
Format: Pool, negative selection
Genes scored: 17670
Analysis: CERES
Hit criterion: Score.2 (FDR) < 0.05
Study: Meyers RM (2017), PMID 29083409

To identify gene hits at an FDR < 0.05, ORCS estimated FDRs for the CERES Avana dataset using customized gold-standard positive and negative sets of genes. The custom positive set included genes essential in at least 90% of cell lines in both the CERES Avana dataset (PMID:29083409) and the 10 lines included in Bertomeu et al. (PMID:29038160). The custom negative set included genes essential in zero cell lines from one of the two datasets and in <=10% of the other dataset.

Hits (1730):
RRM2, RAN, PSMB3, CDC45, CDC123, POLR2L, PSMD7, ATP6V0C, PSMA6, TXNL4A, SNRNP200, SARS1, CCT3, TBC1D3C, RPS29, RUVBL1, CDK1, RPS9, TRMT112, PAFAH1B1, SPC24, RPL37, SF3B4, RPL4, WEE1,
CHAF1B, EIF2S1, FARSB, RPS11, YARS1, KIF11, PSMA1, SS18L2, HNRNPK, DYNLRB1, NCAPG, SNRPF, RPL23, RPS20, SRSF2, ETF1, ANKLE2, DONSON, KPNB1, CDCA8, ZMAT2, PCNA, HAUS1, RACK1, RPS16,
ISCU, VPS25, FAU, VCP, ESPL1, RPL12, THAP1, XAB2, PRPF31, PSMD14, DHX37, RNPC3, POLR3A, ATP6V1B2, DBR1, SNRPD1, RPL9, PSMA3, COPB1, SNRPA1, SMU1, DPAGT1, DDB1, DNAJC17, CDC27,
MASTL, NIP7, LSM2, UTP4, NSF, PRPF19, TUBB, TIMELESS, TARS1, WDR77, NFS1, MED11, POLR2J, CCT4, MTBP, INTS3, RBM22, XPO1, PSMA5, NUDT21, SNRPE, BUB3, DYNC1H1, SNRPD2, PSMB4,
INTS9, POLR2I, EEF2, POLR1C, PSMC3, PRELID1, RPS8, POP5, RPA2, GINS2, RPS6, PSMB5, ORC6, SNRPB, WDR82, RPS15A, SYS1, ZPR1, NEDD1, PSMD4, SF3A1, RPS28, SF3B1, MED30, CDK7,
AIRIM, GPN1, PCBP1, RPL18, INTS11, RAE1, LRR1, RPLP0, MMS22L, CIAO3, MAK16, ANAPC4, U2AF2, RACGAP1, NACA, AARS1, EIF3B, RBM39, PLK1, CHMP2A, PUF60, PSMA7, CDC23, ECT2, ATP6V0B,
CDC16, SBDS, SF3B3, NCBP2, RPL11, RPA1, RPAIN, RPL24, SAP30BP, RPS13, UBTF, COPB2, CIAO1, EIF2B3, UBL5, TRAPPC3, XRCC6, RBM25, DTL, PSMA2, SUPT5H, RUVBL2, PDRG1, WBP11, POLE,
PSMB6, METTL16, ARL2, RFC3, CARS1, RPS19, DDX49, RPL10A, RPS25, POLR2D, RBM8A, PSMG4, CSNK2B, MYC, GUK1, DDX47, TBC1D3H, TUBGCP2, NUP93, SF3B5, RPS17, TTC27, RNGTT, KIF18A, DDX56,
TCP1, ATP6V1A, SSRP1, CLNS1A, ELP5, SDE2, TIMM10, RRM1, PSMD1, GEMIN5, HSPA9, WDR43, COPA, H3C15, CHMP4B, PMPCA, CTCF, SRP14, SF1, POLR3B, LYRM4, EIF3A, RABGGTB, GINS1, COPS5,
POLR2A, EIF1AD, ANAPC2, LUC7L3, SF3A3, COPS6, PRPF8, ACTL6A, INTS6, CDC5L, CLTC, UTP15, NIFK, ANAPC11, RPL32, NUF2, RPS24, NDC80, ACTR1A, SPC25, EIF3G, RPL7A, SBNO1, PCBP2, CFAP298,
RSL24D1, PRPF38B, PPP2R1A, RFC2, DAD1, TRNT1, GGPS1, BIRC5, NUS1, SLC39A7, MTREX, BUD31, PRIM1, TINF2, PSMD13, EIF5, WDR74, NEDD8, SRSF3, FBL, PFDN2, SNW1, CPSF4, HSPE1, SMC2,
MTOR, PSMD6, RPS3, RPL8, ACTR2, VHL, NHLRC2, HAUS5, GPN3, MED8, NELFB, RPP21, ERH, POLE2, LSM7, RPLP2, MCM2, DYNC1I2, CCNA2, CDC20, GPN2, KARS1, CHMP6, SON, CHEK1,
HAUS6, MCM7, RPL7, RPL27, POLD3, DHDDS, TRAPPC4, CDC7, CPSF1, NOP10, POLR1A, TUT1, SNRNP25, WDR55, SNRNP70, TBCB, HNRNPH1, POLR2E, UBR4, LONP1, SNAPC1, PMF1, SMG1, RPL5, SAE1,
ATP6V1F, GTF2B, SNRPG, PPP1R12A, DDX54, DHX8, RCC1, RAD21, HYOU1, PPWD1, PRPF38A, SUPT6H, EIF3E, SRSF7, PDCD2, SF3A2, RPL27A, LTO1, MIS18A, POLR3H, RABGGTA, TSR1, NOP16, MARS1, NOP58,
DDX55, USP5, TRAPPC1, GRB2, RPS14, BUD23, DDX41, CWC22, KRI1, HDAC3, ALG2, ARIH1, UBE2N, SEC61A1, PHF5A, PRPF6, TNPO3, QARS1, CENPW, TBCD, SMC3, TRIAP1, AFG2B, BRF2, GAPDH,
DHX33, DDX10, RPL13, TAF1C, SSU72, IK, EIF3M, OSGEP, SMG6, POLR3K, PAXBP1, CDC42, MDN1, RIOK1, SRSF1, CENPN, PSMA4, CENATAC, PSMC6, USP36, RRP12, EXOSC8, RPL31, EIF3CL, ATP2A2,
NOC3L, IARS1, EPRS1, AURKB, SART1, PCF11, EEF1A1, SFPQ, PWP2, RSL1D1, PRMT1, ANAPC1, SRBD1, CENPK, POLR2C, YKT6, RPL17, WDHD1, SNRNP27, PSMB2, UBC, RPL18A, CSE1L, SOD1, RPL35,
NUP133, TONSL, PAM16, RPL14, THOC3, KIF23, RPL3, ZNHIT2, SCFD1, CDCA5, PRC1, TPX2, TBCC, NUP85, ARCN1, NARS1, POLR2B, RPAP1, MAT2A, LSM3, PSMD11, ALDOA, DDX11, JUN, U2AF1,
DHPS, CHD4, FOXD4, SNRNP35, YJU2, CHMP5, TMED7, SAP18, SRRM1, CLP1, PFDN1, CCT2, PDCD11, RPL26, H3C13, RPN1, MCM5, CAPZB, GINS3, SNAPC5, INTS5, RPS27A, TOP2A, DDX23, TUBGCP4,
BUB1B, SPOUT1, TOMM22, PHB1, DNAJC9, CNOT3, SNU13, ALG11, RBBP5, SEC13, GARS1, DUT, SRP54, PLA2G10, PELP1, CDIPT, BYSL, KRR1, RPL19, TOP1, FERMT2, GINS4, EIF4A3, ELP3, RAD51,
CIAPIN1, RPL23A, FCF1, KIF18B, BRIX1, RPL36, CPSF2, XRN2, RPS3A, EP400, ELOB, TERF2, NUP205, DHX15, WDR1, THOC7, VPS41, INCENP, PRMT5, NVL, PDAP1, NOL10, PSMC5, SMC4, HINFP,
GTF3A, RPP40, LSM8, UFM1, UTP20, PSMD3, RMP64, SGO1, EFL1, TUBA1C, RPS18, MAD2L2, PAK1IP1, KCMF1, TICRR, HSPA5, EIF3I, RPS12, MFAP1, ZBTB35, DPH3, USP8, ECD, NUP43, MMS19,
RPS5, TLN1, NUP88, KANSL3, IMP3, RPA3, NAA50, PTPN23, SNRPD3, URB1, GSPT1, CCT8, WDR5, DDOST, KIN, SACM1L, TARDBP, SEPSECS, CKAP5, TUBG1, SRSF11, ARMC7, TXN, FAM86B1, SNAPC3,
COPS4, BORA, TAF6, CHERP, SRSF10, MCM4, CDT1, EIF2B2, RFT1, SRP72, PPP1R8, RAB10, EXOSC6, TUBGCP3, PSMD12, CDAN1, LSM6, VARS1, PREB, CHAF1A, NOP2, SEH1L, NDUFAB1, CDK9, COPS8,
NOL6, RRS1, NMD3, NOP56, SF3B2, NMT1, PPIL4, BMS1, ACTR6, VMA22, EMC3, RPS2, CCT6A, NOC4L, INTS7, HAUS3, INTS1, CTDP1, ZBTB11, OIP5, CNOT1, EIF3H, AURKA, SEM1, WARS1,
GNL2, NELFA, SART3, RPP30, GEMIN6, AQR, ATP6V1E1, NRDE2, NDOR1, ALG14, GRPEL1, DDX42, MED22, YPEL5, EFTUD2, POLR1H, ACTB, HARS1, TRAPPC11, NCAPD3, VPS13D, NXF1, SNF8, TRRAP, PFDN6,
TANGO6, NPLOC4, RPAP2, DCTN6, BANF1, CNIH4, HNRNPM, ELP6, SNIP1, COPS3, POLR2K, NPAT, ATP6V1G1, RPS15, ACTR10, DDX18, EBNA1BP2, WDR75, ZMAT5, PSTK, POLD1, CIAO2B, CCND1, BANP, NOL9,
KTI12, YARS2, THOC1, PSMD2, POLR3F, NAPA, PPP1R15B, ALG1, TSEN54, IPO13, TAF5, SNUPN, NOP14, RBM28, RNPS1, RGPD6, POLD2, POLR1F, SUPV3L1, PPP1R7, NCBP1, RNMT, MCM3AP, SETD1A, PMPCB,
CACTIN, TRAPPC8, PRPF3, NUBP1, DDX51, SLU7, SUPT16H, PPP1R2, RAD9A, ELP1, ST20-MTHFS, PTK2, GTF2E1, RPTOR, TOP3A, MSTO1, UBA2, CRNKL1, EXOSC2, EIF6, NCAPG2, CRKL, MCM6, PKM, PTPN11,
DMAP1, NDC1, PPAN, FMC1-LUC7L2, TSG101, XRCC3, CPSF6, ISY1, FXN, TOMM40, CDK11A, KRABD5, NUP214, RPS23, EXOSC3, SNRPC, YBX1, VPS51, GTPBP4, TMEM258, DNM2, SNAPC2, RPL15, CEP131, EEF1B2,
POLR1B, EIF4A1, CHCHD4, EEF1G, CDK6, EXOSC4, FNTB, SENP6, HNRNPC, RPL34, LETM1, UFD1, PABPN1, NUP107, CDK2, PES1, HECTD1, VPS33A, ZC3H8, TBCA, PI4KA, PFDN5, GBF1, SPCS3, EIF3D,
MED17, NRBP1, SYF2, RRP15, HEATR1, RPL38, MRTO4, TOPBP1, TMA16, DCTN5, URM1, MPHOSPH10, HSPD1, WDR18, COPG1, KAT8, RRN3, WDR3, ATR, CSTF1, MRPL21, MRPS21, NUTF2, EWSR1, ERCC2,
UTP3, HYPK, CSTF3, FBXO5, URI1, PRPF4, IPO9, PGAM1, UBA5, BOP1, 729574, NSA2, STX5, MED6, PSMB7, ORC1, TAMM41, JAZF1, HAUS8, COPZ1, KCTD10, ZNF830, DENR, POLA2, HAUS4,
OR4F4, RIC1, CTNNBL1, MIS18BP1, BRF1, AFG2A, PRPF40A, ELL, ANKRD11, ILF2, GTF2E2, NAT10, RUMY2, TIMM44, EIF2B5, TACC3, TPI1, LSG1, RBM17, TBL3, LSM12, IMP4, AFG3L2, NRF1, RBM14,
H2BC11, USPL1, MCMBP, YEATS4, POP7, CCDC86, TTI2, SMN2, AK6, DTYMK, GPS1, FEN1, CTDNEP1, PHB2, IPO7, PTPMT1, MRGBP, ABCE1, INTS12, IARS2, GPX4, GEMIN4, MED26, TUBGCP6, VPS18,
RIOK2, PPP4R2, RBM19, EXOSC5, NUP62, MNAT1, ANAPC5, ESF1, TPR, EMC7, RPL6, SLC7A6OS, DCTN2, VPS28, COG3, FOXC2, PPP1CB, EIF2B1, WDR7, EIF4E, ELAC2, RBBP8, ABCF1, PCID2, NFYC,
SMG5, EXOSC7, DDX24, SCAP, CMTR1, RABIF, UBE2I, PPP6C, MCM3, FDXR, AQP7, DOCK7, RPL37A, LTV1, NPB, AP2S1, WDR46, INTS4, PABPC1, PKMYT1, CCNH, NUP155, CCNK, NOB1, CPSF3,
MAD2L1, RFC5, COPE, VIRMA, DARS1, EXOC8, PPA1, C19orf53, CUL3, CDC37, CCT5, DNAJA3, MOCS3, SRFBP1, TOMM20, DDX59, IFITM3, RNF4, NAA15, CHCHD1, ZNF207, TUBGCP5, POLR1E, RSRC2, UPF2,
CDC6, TGS1, ROMO1, HIRA, UTP11, KRT8, NCAPH2, AKIRIN2, POLR2F, CUL1, UQCRH, TTI1, HMGCS1, NUP98, MED4, SFSWAP, PSMC1, RNF8, SRF, GTF2A2, UBE2C, CHMP7, OTOP1, ATP1A1, DPH6,
PGS1, RRP7A, DHX9, WDR24, HNRNPL, CWF19L2, GTF2A1, UBAP1, EPC2, THG1L, PSMG3, ILF3, RPLP1, RPN2, SETDB1, SMNDC1, SIN3A, PTPA, ACIN1, TMED2, POLR3C, GGTLC2, PSMC2, XPO5, YAE1,
TRAPPC5, RPS7, RINT1, PWP1, EIF5A, NOP9, EIF3F, HNRNPU, METTL14, POTEG, TAF1B, YRDC, DDX27, HGS, NUP160, SYMPK, TAF7, PSMB1, RBAK-RBAKDN, UFL1, TSC22D2, MBTPS1, ZCRB1, CDC73, NLE1,
WNK1, LSM11, CRCP, CCDC174, NOTCH2NLA, WDR12, EIF2B4, CHMP3, INTS8, PPP4C, PPP1R10, UPF1, RRP1, MRPL33, STX18, TIMM9, SRRM2, RAD17, SPDL1, DSN1, RPSA, SUGT1, ZMYND8, NCAPD2, KNL1,
MEPCE, DNAAF10, ALYREF, ITGB5, PHAX, NOLC1, CTR9, KRTAP5-7, BRD4, TOE1, GTF2F2, PYROXD1, ATL2, TUBA1B, MLST8, KDM8, MRPL27, RBM48, DCLRE1B, EXOSC10, MAU2, UTP23, NUBP2, SRP68, WDR70,
PDGFRA, SLC35B2, HMGCR, PAF1, TICAM2, CHORDC1, MED7, SUMO2, HSPE1-MOB4, FARSA, COG2, EMC1, PLRG1, KIF2C, TAF1D, RPE, SARNP, GNB1L, ZBTB7A, EXOC2, CCDC59, STRAP, NBAS, OR5K2, USE1,
PNKP, GOLGA8K, UTP18, XRCC5, TMEM82, KCNK4, RBMXL1, RARS2, CTU2, KANSL2, H2AC4, RBBP6, PNN, SETD2, ZNF687, TTC4, PPP1R11, GTF2H1, CINP, TTC1, ZFP36L1, GTF2H4, FIP1L1, SNAI2, NHP2,
WDR25, ATP5MF, VMA12, THAP11, GFER, METAP2, NUDC, ARGLU1, RTRAF, POLR2G, CFDP1, CIAO2A, FAM25G, POLR3E, CEBPZ, ZNG1B, UBE2H, IFITM2, BCLAF1, ITGAV, COPS2, RANGAP1, CSNK1A1, LAMTOR4, BCAR1,
ARGFX, ZNF593, TPT1, TAF10, RFC4, TAF8, TIPIN, VRK1, TBL1XR1, INTS2, CENPH, SEC16A, LSM5, LINC03124, TSPYL5, NUP54, NCKAP1, PPRC1, EPC1, VPS35, ZNG1C, LARS1, OSTC, E4F1, LCE1C,
COX7C, ANKRD20A2P, GTF3C2, RAB6A, RAC1, SDC1, PRELID3B, RTF1, FAF2, ANAPC13, RPP14, MRPL57, MZT1, C3orf38, RTCB, NUDT4, SEC61G, NAE1, TBCE, UBE2M, GOLGA6L6, SDHD, MANF, NELFE, SHQ1,
DUSP11, METTL3, GRWD1, EEF2KMT, TELO2, ING3, MRPL53, CHD1, KAT5, EIF4B, TTF2, AAMP, WHAMM, ARPC4, NFYB, PRKRA, RPRD1B, PDCD7, LMNA, GET1, MVK, EEFSEC, RPL41, NOC2L, BIRC6,
H2BC6, SPDYE2, LINC02875, H2BC13, LIMS1, INO80, PPIH, PDGFRB, TERF1, DDX21, PPARGC1B, POU5F1B, GTF2H2C, POLR2H, RPF1, RTF2, SIGLEC14, MED18, RCOR1, DNM1L, ZFP69B, GNL3, STIMATE-MUSTN1, TPRKB, MARS2,
GTF3C1, MED28, CAP1, SKP2, GAR1, ARL4D, TEN1, MVD, ALG1L1P, THOC5, CCND3, TRAIP, CENPT, SNAPC4, MYH9, EMC4, LSM4, TRMT5, CCNL1, METTL1, YY1, ZBTB17, SMARCB1, PHF12, RANBP2,
CDC40, DYNLL1, WWTR1, HERC2, DIS3, RPL7L1, MYO1H, HOXC10, PELO, HSP90B1, EXOC1, NUCLEOLIN, TSEN2, LENG8, MIOS, YTHDC1, METAP1, ADAT2, MST1, RPS27, DR1, SPG21, ZNF559, TCOF1, SKP1,
NAGLU, COX5A, TXNRD1, KANSL1, FAM32A, SRPRA, NSD1, GALP, HEMK2, RAD51D, NFRKB, NAF1, DDX46, TTK, ZNF254, KDSR, MRPL38, TUBB8, STN1, TIMM29, BUB1, RGP1, MOG, BDP1, CENPE,
CSH2, TARS2, KIFBP, TFIP11, DOLK, CLSPN, ATF7IP, RBM42, HNRNPCL1, SKIC8, CARD10, ZNF816-ZNF321P, MAGOH, PDPK1, ATRIP, DCTN4, ZNHIT6, ZSCAN20, U2SURP, GLE1, FAM133B, RNF168, NDUFS5, SF3B6, PSMC4,
AHCTF1, CYS1, SRP19, TMEM127, CHTF8, DNMT1, RPS19BP1, SMG8, HSF1, EIF1, GABARAP, TIMM13, COX17, INTS15, RPS21, CDC26, CCT7, NPM1, TAPT1, STON1-GTF2A1L, ARHGAP11B, MRPL43, NOM1, LARP4, EIF3L,
RPL36AL, CMPK1, YEATS2, USP10, PIK3C3, BRD8, LAMTOR2, DDX20, OR4F21, DDX5, DICER1, URB2, IQCC, EAF1, MRPS23, PSMD8, KRAS, TBP, RICTOR, ELP2, NUP153, EPOP, RSAD1, UBE2S, AASDHPPT,
GTF3C5, NAA25, BARD1, MRPS5, DDX19A, H2AC20, MGA, QRICH1, SPRTN, TUBA1A, C19orf25, AP2M1, FAHD2A, PGD, HMGN2, ORC4, RBBP4, ZFC3H1, OTX1, GLI1, CACNB3, SPTLC1, CTU1, RNF14, POTEI,
RHOQ, ADRM1, NKAPD1, ESS2, CAMLG, GAK, GSTT2B, STK40, KLHL42, EP300, ATP5F1B, SERF2, PXN, NBPF3, PNPT1, ZNHIT3, HMGA1, MAL, SURF6, LAMTOR3, GTF3C6, NIPBL, DNAJC8, DNLZ, CCDC144NL,
MRPL51, UTP25, WAC, EXOC5, EXOC4, ICE1, ZNF511, NOPCHAP1, GABPA, PLK4, SSBP3, CENPC, EXOC6B, COG8, TRIM49C, PTTG1, MIS12, PIGH, RPL28, ARPC3, UBE2Z, BRPF1, KIFC2, CENPX, ATP6V1C1,
NCAPH, GTF2H3, PTCD3, BAP1, DOHH, RPAP3, GOSR2, UNC50, KLC2, NASP, ICMT, ATP6V1H, OR1E2, BRK1, MXRA7, DCTN3, ATMIN, ICE2, PI4KB, MRPL45, ATP6V1D, NELFCD, FTSJ3, DIDO1, GLRX3,
SH3PXD2A, ADSL, NSL1, ELMO2, ARPC2, RPF2, TSEN34, NUP35, LIPM, STARD7, NEMF, PDCD6, UBIAD1, MRPS16, NDUFAF8, SRRT, IPO11, JMJD6, WDR26, SPATA31A6, SRP9, KLHL11, LIN54, COQ5, SLC25A10,
CAND1, NDE1, GCN1, RPL30, SOS1, SERBP1, H2BC18, PPIE, DIRAS3, TSSK3, RAB11A, CBX1, MRPL4, ACSF2, VPS45, BUD13, ZNF574, TAF2, CUL2, AGAP2, EIF3J, VCL, MTRNR2L8, SNRPA, MTPAP,
APC, SRSF6, KRTAP4-2, POT1, NOL8, SOX9, HOXD11, RAD51C, SNRPB2, FDPS, RBM15, MYCBP, FNBP4, DAXX, EPN3, CLK2, SPCS2, INTS14, PFN1, SYT15, KRTAP10-9, VMP1, DRAP1, MRPS34, PPIL2,
CTDSPL2, LRPPRC, COG4, ZNF335, TP53RK, SDAD1, ARFRP1, WDR33, EDC4, RCL1, CEPT1, ACTR8, PSMG2, CYC1, PPIA, LEMD3, LOC7795, HS6ST1, AGAP5, FOXL2, DCTN1, SLC25A28, EXOC7, HNRNPR, SNRNP40,
NPIPA1, GID4, RPL29, LAMTOR1, MYBL2, DHX16, UBE2K, PRRC2A, FGFR1OP2, MGAT1, NAA20, PSME1, H3-3A, TIMM22, ENO1, RBM34, LRWD1, MED20, RPL26L1, CNEP1R1, GPT, MCEE, CRAMP1, MRPL12, TAF4,
VARS2, BCL2L1, ASF1A, HJURP, DET1, MZF1, ATP5ME, GJA3, FGG, DHX36, TAF1A, TUBB3, ERVW-1, FRG2, TFRC, PIGB, CTPS1, UBA3, H2BC14, ERCC3, ADNP, ZNF407, MFN2, HDAC7, MAX,
H2BC4, TIMM23, FAM229A, CARD11, YJU2B, FCGR1BP, DPY19L2, SLC4A5, GOLGA6D, INS, MRPL41, BHLHA15, DDX6, NR2C2AP, NBPF11, SNRNP48, NOP53, H2AC12, PTCD1, PDE4DIP, VEZT, TSFM, RIF1, ABHD11, CERCAM,
HSD17B12, SRCAP, ATF4, EEF1E1, FBXO28, ARHGAP11A, CTC1, SRMS, ILK, DERL2, OR11H1, MRPL10, FGF10, RSPH10B2, MKRN1, SUGP1, PRAMEF6, PODXL, RHEB, MOK, AAAS, RBFOX2, ZNF253, CBLN1, SASS6,
EXOSC9, SOD2, RNF20, USP17L5, NTF3, NOL12, SLBP, HRK, AATF, SKA3, NCOA4, GEMIN7, KHDC4, RNF181, LRRC37A3, SLC25A3, TNNT2, DNAJB6, PCNP, CCAR1, ZW10, AGAP6, CASTOR3P, TMEM240, ATP5F1D,
OLFML3, GPHRA, XYLT2, PCDHGC3, UCN

Cells: CAS-1 (Glioblastoma Cell Line)
Setup: Timecourse, 21 Days
Phenotype: cell proliferation
